Organism: Homo sapiens
Source: Harmonizome dataset LINCS L1000 CMAP Signatures of Differentially Expressed Genes for Small Molecules
Set type: small molecule perturbation
Association: gene-small molecule associations by differential expression of gene following small molecule perturbation
Measurement: gene expression by L1000 assay

Increased expression (91):
- 1060P11.3
- AKR1C1 (aldo-keto reductase family 1 member C1)
- AKR1C2 (aldo-keto reductase family 1 member C2)
- ARPC1B (actin related protein 2/3 complex subunit 1B)
- ASAH1 (N-acylsphingosine amidohydrolase 1)
- ASPN (asporin)
- ATP6AP1 (ATPase H+ transporting accessory protein 1)
- BCAP31 (B cell receptor associated protein 31)
- BEX1 (brain expressed X-linked 1)
- BEX3 (brain expressed X-linked 3)
- CD36 (CD36 molecule (CD36 blood group))
- CD59 (CD59 molecule (CD59 blood group))
- CDH2 (cadherin 2)
- CEACAM1 (CEA cell adhesion molecule 1)
- CFB (complement factor B)
- CILP (cartilage intermediate layer protein)
- CKAP4 (cytoskeleton associated protein 4)
- CKB (creatine kinase B)
- CLIC1 (CLIC family member 1)
- CRABP2 (cellular retinoic acid binding protein 2)
- CSF2RB (colony stimulating factor 2 receptor subunit beta)
- CYP1B1 (cytochrome P450 family 1 subfamily B member 1)
- DLC1 (DLC1 Rho GTPase activating protein)
- DNPH1 (2'-deoxynucleoside 5'-phosphate N-hydrolase 1)
- EEF1A2 (eukaryotic translation elongation factor 1 alpha 2)
- EIF5A (eukaryotic translation initiation factor 5A)
- ENOSF1 (enolase superfamily member 1)
- EXT2 (exostosin glycosyltransferase 2)
- FABP4 (fatty acid binding protein 4)
- FBLN5 (fibulin 5)
- FIS1 (fission, mitochondrial 1)
- FKBP1B (FKBP prolyl isomerase 1B)
- FKBP3 (FKBP prolyl isomerase 3)
- FYB1 (FYN binding protein 1)
- G6PD (glucose-6-phosphate dehydrogenase)
- GPNMB (glycoprotein nmb)
- HDGFL3 (HDGF like 3)
- HOXC6 (homeobox C6)
- HPGD (15-hydroxyprostaglandin dehydrogenase)
- IDH2 (isocitrate dehydrogenase (NADP(+)) 2)
- IFI6 (interferon alpha inducible protein 6)
- IFIT1 (interferon induced protein with tetratricopeptide repeats 1)
- IGFBP2 (insulin like growth factor binding protein 2)
- ISG15 (ISG15 ubiquitin like modifier)
- ITM2A (integral membrane protein 2A)
- LAPTM4B (lysosomal protein transmembrane 4 beta)
- LGALS3BP (galectin 3 binding protein)
- LMO4 (LIM domain only 4)
- LUM (lumican)
- MAB21L2 (mab-21 like 2)
- MAGEA3 (MAGE family member A3)
- MAGEA6 (MAGE family member A6)
- MAPK13 (mitogen-activated protein kinase 13)
- MDFIC (MyoD family inhibitor domain containing)
- MMP9 (matrix metallopeptidase 9)
- MX1 (MX dynamin like GTPase 1)
- MX2 (MX dynamin like GTPase 2)
- NDN (necdin, MAGE family member)
- NDUFB5 (NADH:ubiquinone oxidoreductase subunit B5)
- NTS (neurotensin)
- OAS3 (2'-5'-oligoadenylate synthetase 3)
- PAPSS1 (3'-phosphoadenosine 5'-phosphosulfate synthase 1)
- PCSK6 (proprotein convertase subtilisin/kexin type 6)
- PKIA (cAMP-dependent protein kinase inhibitor alpha)
- PLBD1 (phospholipase B domain containing 1)
- PNMA2 (PNMA family member 2)
- PODXL (podocalyxin like)
- POSTN (periostin)
- PPM1H (protein phosphatase, Mg2+/Mn2+ dependent 1H)
- PRAME (PRAME nuclear receptor transcriptional regulator)
- PSMB9 (proteasome 20S subunit beta 9)
- RGS4 (regulator of G protein signaling 4)
- RGS5 (regulator of G protein signaling 5)
- RPL26L1 (ribosomal protein L26 like 1)
- RSAD2 (radical S-adenosyl methionine domain containing 2)
- SCD (stearoyl-CoA desaturase)
- SDC2 (syndecan 2)
- SEL1L3 (SEL1L family member 3)
- SERPINE2 (serpin family E member 2)
- SLC27A2 (solute carrier family 27 member 2)
- SORD (sorbitol dehydrogenase)
- TCN1 (transcobalamin 1)
- THBS4 (thrombospondin 4)
- TMEM158 (transmembrane protein 158)
- TNNC1 (troponin C1, slow skeletal and cardiac type)
- TNNT1 (troponin T1, slow skeletal type)
- TPGS2 (tubulin polyglutamylase complex subunit 2)
- TPM1 (tropomyosin 1)
- TUSC3 (tumor suppressor candidate 3)
- VAT1 (vesicle amine transport 1)
- VCAN (versican)

Decreased expression (148):
ABL1, ADNP, ADRB2, AHR, ARL4A, AURKA, AUTS2, BAG5, BRD1, CAMK2N1, CCNF, CD9, CDC25A, CDCA4, CDKN1B, CDKN2AIP, CEBPB, CEBPD, CGRRF1, CHD1, CHD9, CHERP, CHN1, CHST15, CITED2,
CLU, CRYBG1, CSNK1D, CX3CR1, CYTH1, DBF4, DDIT4, DDX3Y, DNAJB1, DOCK4, DUSP1, DUSP4, DUSP5, DUSP6, DYRK2, EIF5, ETS2, FBXO28, FEM1B, FEZ1, FOXG1, FOXO3, GABPB1, GEMIN4, HMGA2,
HOXA5, HSPA6, HSPH1, IER2, IER5, ISG20L2, JADE2, JUN, JUND, KAT6A, KCTD12, KDM5B, KHDC4, KLK5, KYNU, LRIG1, MAT2A, MCL1, METTL18, MT1H, MT1HL1, MT1X, MT2A, MYC, NEDD9,
NET1, NFIL3, NOTCH2NLA, NRIP1, OBI1, PCF11, PDE4D, PER2, PFKP, PHIP, PIK3R1, PMAIP1, POGK, PPM1B, PPRC1, PTGDS, RAB11FIP2, RBM15, RBPJ, RGS2, RHOB, RIN2, RNF138, RNF38, RPP38,
RRAS2, RSBN1, RYBP, SACS, SCAF8, SDC4, SERPINE1, SERTAD2, SESN1, SGK1, SIRT1, SLC20A1, SLC30A1, SLC38A1, SLC38A2, SLC5A3, SMAD3, SNAI2, SNX11, SOCS1, SOCS2, SORL1, SOX4, STK26, SUV39H1,
SYBU, TAB2, TBP, TBPL1, TFAP2C, THAP12, TIPARP, TNFSF4, TNPO1, TOB2, TSC22D2, TSKU, TXLNA, U2SURP, USP1, USP6NL, WEE1, WIPF2, XBP1, YTHDF1, ZFP36L2, ZHX2, ZNF22

Gene list: BRD-K13390322_AT-7519_MCF10A_3_h_1.11_um
